# Phenobarbital-54 mg/kg in Water-Rat-Liver-1d

Organism: Rattus norvegicus
Source: Enrichr library DrugMatrix
Set type: genes differentially expressed in rat or human cells and tissues after a compound
Resource: https://ntp.niehs.nih.gov/drugmatrix/

Up-regulated or higher (302):
A2m, Abcb11, Abcc2, Acly, Acp6, Adi1, Afg3l2, Agxt2, Akr1c14, Akt2, Alad, Alas1, Alb, Aox1, Araf, Arf5, Arl1, Tat, Atp5mc1, Atp5mc2, Atp5mc3, Baat, Babam2, Banf1, Bckdhb,
Bkgd, Bnip1, Bola3, Bri3, Bsg, C18h18orf32, C3, Calm2, Ccs, Cdh1, Cebpa, Cenpi, CES5, Ciao2a, Cisd1, Cltc, Cmbl, Cmpk1, Col4a1, Comt, Copb2, Cops4, Cops9, Cox7b, Cpb2,
Cpeb4, Creg1, Cul3, Cxcl9, Cyb5a, Cyp2a2, Cyp2c11, Cyp2c22, Cyp2c6, Cyp3a18, Cyp3a23-3a1, Cyp51, Dapk1, Dazap1, Ddc, Ddx1, Dhtkd1, Dlat, Dynll2, Ebpl, Eci3, Ehhadh, Eif2s1, Eif2s2, Eif5,
Emc2, Enpp3, Epb41l5, Ephx1, Erlin1, Ethe1, Faap24, Fads1, Fads2, Fasn, Ftcd, Fth1, Furin, G6pd, Gamt, Gars1, Gcgr, Gckr, Gclc, Gclm, Gldc, Glod5, Gls2, Grpel1, Gsta2,
Gsta3, Gstt3, Gys2, Haao, Hadhb, Hcfc1r1, Herpud1, Hmga2, Hnrnpk, Hp, Hpn, Hrg, Hsd17b2, Hspa8, Hspb8, Hspe1, Hypk, Ibsp, Ifi35, Inhbe, Inmt, Ipo7, Irf9, Jade1, Kcnt1,
Kgd4, Khk, Pnp, Klkb1, Lactb2, Lamtor1, Larp4b, LOC366772, Lrp11, Lsr, Ltbp4, Mag, Mal2, Mbl1, Mcee, Me1, Mgat4b, Mgst1, Micos10, Minpp1, Mmp2, Mpst, Mrpl17, Mrpl30, Mrpl53,
Mrps18b, Mrps23, Msmo1, Mtarc1, Mtarc2, Myh9, Naxd, Ndufa10l1, Ndufa5, Nfe2l2, Nipsnap1, Nlgn2, Nme1, Npc2, Nptxr, Nrep, Nsdhl, Oaf, Orm1, Os9, Pabir1, Pah, Papss1, Pbld1, Pcbp1,
Pdcd6, Pdcd6ip, Pdk1, Perp, Pfdn1, Pgk1, Pgrmc1, Phpt1, Pklr, Pld2, Plg, Plin3, Plpp2, Popdc2, Ppa1, Ppif, Ppp4r3a, Psma1, Psma4, Psma5, Psma6, Psmb10, Psmb3, Psmb4, Psmb7,
Psmb9, Psmc2, Psmc4, Psmd12, Psmd13, Psmd2, Psmd3, Psmd4, Psmd9, Psme1, Psme2, Pyroxd2, Rab11a, Rad23b, Ran, Rbbp7, Rbm8a, Rdh11, Reep6, RGD1561181, RGD1564906, RGD1565157, RGD1565889, Rmnd5a, Rnf139,
Rnls, Rpl10a, Rpl23, Rpl39, Rps10, Rps15, Rps17, Rps19, Rps20, Rps3a, Rps6, Rpsa, RT1-Da, Samm50, Sar1b, Sars1, Sc5d, Scn4a, Scp2, Sdcbp, Sdf2l1, Sdhb, Sdhd, Sds, Sec11a,
Sec23b, Sephs1, Sephs2, Septin1, Serp1, Serpina3c, Serpind1, Serping1, Sert1, Sf3b2, Shb, Slc22a1, Slc2a2, Slc31a1, Slc38a3, Slc39a4, Smad5, Snx2, Spc24, Srm, Srsf11, Srsf5, Stac3, Stbd1, Sub1,
Tacr1, Taldo1, Tbca, Tcp1, Timm13, Tmem14c, Tmem97, Tmt1a, Tnf, Tnfrsf9, Tpsb2, Trappc1, Tuba1b, Tubb4b, Ube2b, Ube2l6, Ufsp2, Ugdh, UGT1A6, Urah, Uso1, Usp3, Usp5, Vdac2, Vkorc1,
Vps29, Ywhah

Down-regulated or lower (298):
Abhd8, Abi1, Acaa2, Acadl, Acads, Acadvl, Acat1, Acox1, Acox2, Acp2, Acsl1, Adamtsl4, Adh1c, Adipor2, Adtrp, Agt, Ahcy, Akap4, Akr1d1, Alcam, Aldh3a2, Aldh6a1, Amfr, Ang, Ankrd13c,
Apoa1, Apoa2, Apoa5, Apoc1, Apoe, Arg1, Arl8b, As3mt, Asgr1, Asic3, Atp6ap2, Avpr1a, Bach1, Bmal1, Bmp1, Btbd2, C17h6orf62-ps1, C1qa, C1qb, C1qc, C2, C9, Ca3, Canx, Carhsp1,
Cavin3, Ccdc126, Ccl6, Cd14, Cd302, Cdc42, Cdc50a, Cdo1, Ceacam9, Cela1, Ces1c, Cfi, Chpt1, Cideb, Cisd3, Clpx, Cmtr1, Cp, Cpt1a, Csad, Csrp1, Cth, Cuta, Cxcl12, Cxxc5,
Cyp1a2, Cyp2e1, Cyp2f4, Cyp4f6, Cyp7a1, Dcxr, Decr1, Depp1, Dexi, Dgat2, Dhrs1, Dio1, Dlc1, Dpys, Dusp2, Dyrk2, Echdc2, Echs1, Eef1b2, Eef2, Ei24, Emc10, Enpep, Enpp1, Ephx2,
Etfb, F10, Fabp1, Fabp7, Fah, Fahd2a, Fam162a, Fbxo9, Fcgrt, Fmo1, Fmo3, Fyttd1, G0s2, G3bp2, G6pc1, Gabarap, Gbe1, Gc, Gck, Ghdc, Gjb1, Gk, Glul, Glyatl2, Gnmt,
Gpha2, Gstm1, Guk1, Hacl1, Hal, Hao2, Havcr1, Hmgn1, Hsd17b6, Idi1, Insig2, Ip6k1, Irf2bpl, Isca2, Itih3, Itih4, Ivns1abp, Kank1, Katnbl1, Kcna2, Kctd6, Kdelr2, Klf9, Kynu, Lage3,
Lamp2, Lamtor2, Lcat, Ldha, Ldhal1, Lhpp, Lipc, Litaf, Lman1, LOC120101643, LOC302085, Lrpprc, Ltap1, Lypla1, Lypla2, Macrod1, Map2k5, Marchf6, Mif, Mpc1, Mrpl27, Mrps12, Mrps18a, Mrps5, Napa,
Ndufa3, Ndufb10, Ndufb11, Ndufb7, Nfatc4, Nfib, Nit2, Nme2, Nme3, Nob1, Nop53, Notch2, Nrbp2, Nudt4, Optn, Osbpl9, Osgin1, Otc, Pacc1, Papss2, Pck1, Pdia3, Pemt, Pgap6, Pigr,
Pkdcc, Plau, Plbd2, Plpp3, Pmpca, Pmvk, Pnrc1, Polg2, Pon1, Pon2, Ppp1r3c, Prdx4, Prodh1, Prph, Psma2, Psme4, Psmg1, Pttg1ip, Pxmp2, Pxmp4, Rab29, Rarres2, Rbp1, Retsat, RGD1309362,
Rnase4, Rnf10, Rpl10, Rpl18, Rpl6, Rps8, Rrp7a, RT1-DMb, S100b, Sec11c, Selenop, Selenow, Serpina10, Serpina11, Serpina3m, Serpina3n, Serpini2, Sigmar1, Slc22a18, Slc38a2, Slc40a1, Slc66a2, Slc6a13, Slc7a12, Slco1a1,
Slco2b1, Snrnp25, Sod1, Sod2, Sparc, Spp2, Srd5a1, Stag1, Stard10, Stradb, Stt3b, Sult1a1, Sult1e1, Sult2a1, Tfrc, Tgm2, Timm8a1, Tle5, Tln2, Tm4sf4, Tmbim6, Tmed7, Tmed9, Tmem176a, Tmem205,
Tob2, Tpt1, Tsc22d1, Tsku, Tspan31, Txnip, Tyrobp, Ugp2, Ugt2b15, Uqcc2, Urod, Use1, Vamp4, Vps51, Vtn, Wbp1l, Wfdc2, Xpo7, Yipf1, Ypel3, Zfp354a, Zfp36l1, Znrf1
